Eptifibatide
Homo sapiens, Harmonizome dataset DeepCoverMOA Drug Mechanisms of Action

Link: https://pubchem.ncbi.nlm.nih.gov/compound/448812
Set type: drug perturbation
Association: gene-small molecule associations by differential expression of gene following small molecule perturbation
Measurement: protein expression by mass spectrometry

High expression (100):
DNAH12 SYN2 SEMG1 AKT1S1 SYTL2 ALDH1A1 RAB26 ETV3 SRF HS6ST1 ZNF92 ELF4 TENT5A PCGF5 STARD3 ARHGEF28 JAK2 LRFN3 COMMD6 FSTL3 FCHO1 RNF4 TSC22D2 LRRCC1 CCDC85B
ABCA7 DUSP7 BRSK2 FBXW8 PRR3 SYTL3 SGSH UBE3D RELT AMMECR1L EGR1 SLC25A39 TSPAN15 THAP9 IFT70B LCP1 E2F7 TET2 FAT4 ELL3 TGFBR3 SETD5 AUNIP PPP1R2B ZNF532
THSD4 CLTB CCDC57 SOX12 GATA6 PPP2R2D B2M SLC6A8 RHOQ ERVMER34-1 DUOX1 NR2C1 DTX3L SORT1 ACTB CERK PPP1R15B ZNF777 AIRIM FBXO46 ZUP1 F3 MZT2B ERCC6 KCTD21
KIF1B CNTRL CDC37L1 PITX1 EPB41L1 CPA4 RCAN1 GPD1 PHC1 PHLDB3 CEP112 ABTB2 FMNL1 RNF19B IQCB1 LMLN DYNC2I1 PDZD11 CLNS1A CDCA7 FAM86B2 PDE3B DRC4 GATC BCL9

Low expression (100):
VAV1, FGG, PTPRD, GGACT, C12orf60, TACSTD2, GDF15, ZNF623, C4BPA, FTH1, RAB40C, ALG14, FTL, ADAMTS7, TDRD9, UPF3A, OASL, SLC39A4, BORCS7, HBA1, CEMIP, CDKN1B, NOTCH3, JOSD1, PIK3CD,
TMEM63A, HAS3, PDP2, FGFBP1, ARL6IP6, CREB3L2, FBXL17, NAT9, TFPT, ABHD3, XTBD1, LRP10, BRD9, NEK3, NDRG1, NR1H2, KLHL12, ALG3, CSGALNACT2, CDK18, TMOD2, BHLHE40, USP30, TTLL5, DBI,
SRR, MARCHF7, TIMP3, DNAJC5, GLRX, TSPAN3, PLAUR, S100A6, REPIN1, SERINC5, DNPEP, POM121C, PRPF40B, PTGES, NBR1, C18orf32, PEX19, BAG4, CCDC90B, PFKFB4, VCF1, ERG28, FGFR2, HSBP1, MT1X,
CHST15, LGALS1, TMEM59, QTGAL, EPN3, PGPEP1, GLDC, CRTC3, LGALS3, MYH16, F5, MT-ND4, B4GALT3, NDFIP1, SLFN5, TMEM87B, APOL2, BAK1, GXYLT1, SS18, SYK, GSE1, APOE, C6orf47, BID
